Organism: Homo sapiens
Source: Enrichr library FANTOM6 lncRNA KD DEGs
Set type: genes differentially expressed after knockdown, knockout, mutation or overexpression of the named gene
Resource: https://fantom.gsc.riken.jp/6/

Down-regulated or lower (8):
- ACP1 (acid phosphatase 1)
- CLDND1 (claudin domain containing 1)
- DAD1 (defender against cell death 1)
- ERCC6L (ERCC excision repair 6 like DNA helicase)
- LINC00667 (long independently transcribed non-coding RNA 667)
- LOC401312 (uncharacterized LOC401312)
- SYNCRIP (synaptotagmin binding cytoplasmic RNA interacting protein)
- TMEM200A (transmembrane protein 200A)

Gene list: LINC00667-ASO_G0263753_AD_06-DEGs
